Organism: Homo sapiens
Source: Harmonizome dataset CMAP Signatures of Differentially Expressed Genes for Small Molecules
Set type: small molecule perturbation
Association: gene-small molecule associations by differential expression of gene following small molecule perturbation
Measurement: gene expression by microarray

Increased expression (99):
- SOX15 (SRY-box transcription factor 15)
- ZHX3 (zinc fingers and homeoboxes 3)
- LTBP4 (latent transforming growth factor beta binding protein 4)
- NSD3 (nuclear receptor binding SET domain protein 3)
- ACP3 (acid phosphatase 3)
- SLC66A1 (solute carrier family 66 member 1)
- GBP2 (guanylate binding protein 2)
- KCNN2 (potassium calcium-activated channel subfamily N member 2)
- LAMC2 (laminin subunit gamma 2)
- HIPK3 (homeodomain interacting protein kinase 3)
- TLE4 (TLE family member 4, transcriptional corepressor)
- XYLB (xylulokinase)
- ACSM3 (acyl-CoA synthetase medium chain family member 3)
- L3MBTL1 (L3MBTL histone methyl-lysine binding protein 1)
- TBL1Y (transducin beta like 1 Y-linked)
- ETV1 (ETS variant transcription factor 1)
- FZR1 (fizzy and cell division cycle 20 related 1)
- CCDC7 (coiled-coil domain containing 7)
- DTX2P1-UPK3BP1-PMS2P11 (DTX2P1-UPK3BP1-PMS2P11 readthrough, transcribed pseudogene)
- RNGTT (RNA guanylyltransferase and 5'-phosphatase)
- TRPC1 (transient receptor potential cation channel subfamily C member 1)
- HIRA (histone cell cycle regulator)
- DMP1 (dentin matrix acidic phosphoprotein 1)
- ZNF224 (zinc finger protein 224)
- DST (dystonin)
- TSHB (thyroid stimulating hormone subunit beta)
- ENTPD1 (ectonucleoside triphosphate diphosphohydrolase 1)
- CEACAM6 (CEA cell adhesion molecule 6)
- MYO15A (myosin XVA)
- PTPRN2 (protein tyrosine phosphatase receptor type N2)
- JHY (junctional cadherin complex regulator)
- ABCC2 (ATP binding cassette subfamily C member 2)
- ADH1B (alcohol dehydrogenase 1B (class I), beta polypeptide)
- RUNX1 (RUNX family transcription factor 1)
- AKAP5 (A-kinase anchoring protein 5)
- CSRNP3 (cysteine and serine rich nuclear protein 3)
- PPP4R4 (protein phosphatase 4 regulatory subunit 4)
- PAFAH2 (platelet activating factor acetylhydrolase 2)
- PTPRU (protein tyrosine phosphatase receptor type U)
- CD82 (CD82 molecule)
- ALDH3B1 (aldehyde dehydrogenase 3 family member B1)
- RPS4Y1 (ribosomal protein S4 Y-linked 1)
- STAT2 (signal transducer and activator of transcription 2)
- SIRT4 (sirtuin 4)
- IFFO1 (intermediate filament family orphan 1)
- PBOV1 (prostate and breast cancer overexpressed 1)
- ICOSLG (inducible T cell costimulator ligand)
- ANGEL2 (angel homolog 2)
- GRK2 (G protein-coupled receptor kinase 2)
- GTF3C5 (general transcription factor IIIC subunit 5)
- HOXD10 (homeobox D10)
- GSTCD (glutathione S-transferase C-terminal domain containing)
- TRADD (TNFRSF1A associated via death domain)
- CEP295 (centrosomal protein 295)
- CHRNB2 (cholinergic receptor nicotinic beta 2 subunit)
- EPHA5 (EPH receptor A5)
- CILP (cartilage intermediate layer protein)
- HEMK1 (HemK methyltransferase 1, mitochondrial release factors N(5)-glutamine)
- OR2H2 (olfactory receptor family 2 subfamily H member 2)
- PPARD (peroxisome proliferator activated receptor delta)
- PIK3IP1 (phosphoinositide-3-kinase interacting protein 1)
- RTL10 (retrotransposon Gag like 10)
- CASP8 (caspase 8)
- ZNF235 (zinc finger protein 235)
- CYP1A1 (cytochrome P450 family 1 subfamily A member 1)
- NECTIN1 (nectin cell adhesion molecule 1)
- THEMIS2 (thymocyte selection associated family member 2)
- STS (steroid sulfatase)
- LTB4R (leukotriene B4 receptor)
- RTCA (RNA 3'-terminal phosphate cyclase)
- WT1-AS (WT1 antisense RNA)
- POFUT1 (protein O-fucosyltransferase 1)
- TMC6 (transmembrane channel like 6)
- RRP12 (ribosomal RNA processing 12 homolog)
- PPP1R3D (protein phosphatase 1 regulatory subunit 3D)
- GDPD3 (glycerophosphodiester phosphodiesterase domain containing 3)
- PRKCQ (protein kinase C theta)
- ALDOAP2 (ALDOA pseudogene 2)
- PGM5 (phosphoglucomutase 5)
- PGAM2 (phosphoglycerate mutase 2)
- BBC3 (BCL2 binding component 3)
- GRM2 (glutamate metabotropic receptor 2)
- ADAM23 (ADAM metallopeptidase domain 23)
- ADCY9 (adenylate cyclase 9)
- EPS8L1 (EPS8 signaling adaptor L1)
- BEND5 (BEN domain containing 5)
- MYO9B (myosin IXB)
- EDIL3 (EGF like and discoidin domains 3)
- EDA (ectodysplasin A)
- PRKCI (protein kinase C iota)
- HPCAL4 (hippocalcin like 4)
- SLC44A1 (solute carrier family 44 member 1)
- TLE2 (TLE family member 2, transcriptional corepressor)
- MAP3K19 (mitogen-activated protein kinase kinase kinase 19)
- ETV6 (ETS variant transcription factor 6)
- IL1RN (interleukin 1 receptor antagonist)
- H4C3 (H4 clustered histone 3)
- ACOT11 (acyl-CoA thioesterase 11)
- CDY1 (chromodomain Y-linked 1)

Decreased expression (97):
ABCA7, ADGRE2, ALOX12, ANXA10, APOC4, ARC, ASH1L, BAHCC1, BSPRY, CA9, CAPN15, CATSPERZ, CCNO, CHRDL1, CLUHP3, CNGB3, COG4, CORT, CPLANE1, CYP2J2, CYP2R1, CYP7B1, DDX31, DENND4A, DLK2,
DSPP, EEF2KMT, EFNB1, ERO1B, EXOC6B, FAM110B, FGF23, FRMPD1, GFPT2, GPC3, GPX2, GRM4, GUCY1A2, H2AC14, H2AC18, HDAC7, HSPA1L, IL15RA, IRF2BP1, JMJD4, KCTD20, KDM8, KIRREL1, LIME1, LOC100127972,
LPAR4, LRRC61, LSM14B, MED31, MN1, NEAT1, NLGN1, OCLN, OLFML2A, OR2F1, OR7E156P, OSBP2, PAK3, PARP3, PICK1, PIGZ, PLCG2, PLEKHF1, PPL, PPP1R3C, PRSS53, PSKH1, PTGS2, PWAR5, RGCC,
RIMBP2, SAYSD1, SCUBE3, SECISBP2, SFT2D2, SIRT6, SLAMF7, SLC16A6, SLC46A3, SLC6A9, TBX19, TINAGL1, TNFSF12, TNK1, TRIM9, TRMT9B, TTLL1, TXK, VGLL3, WNT1, ZNF286A, ZNF37BP

Gene set: fusaric acid-3986
